# Temporal Zeb2 Mesc Pluripotency GSE75616 1

Organism: Mus musculus
Source: Enrichr library RNAseq Automatic GEO Signatures Mouse
Set type: genes differentially expressed between conditions of a GEO RNA-seq study

Up-regulated or higher (250):
Aasdhppt, Acad11, Acer2, Acsl5, Acyp1, Adi1, Ahnak2, AK010878, Ak6, Aldh1b1, Aldh2, Apela, Apoe, Aqr, Ascc1, Asf1a, Atad3a, Atp10d, Atp2a3, Atp5f1e, Atp5if1, Bcar3, Blvrb, Capg, Cbr3,
Cbx1, Ccdc77, Cct4, Cdc20, Cdh1, Chmp2a, Chrna9, Churc1, Cntnap2, Coq3, Cox6b2, Cox7c, Creld1, Crip1, Cripto, Cyb561, Dhodh, Diaph2, Dmac1, Dnm1l, Dph5, Eif3m, Etv2, Fam185a, Fastkd2,
Fbp1, Fcf1, Fh1, Fmn1, Fnta, Foxd3, Foxh1, Foxred1, Fth1, Ftl1, Fuom, G6pdx, Gclc, Gclm, Glod4, Glrx2, Gls2, Gm10275, Gm14494, Gm15500, Gm5641, Gm6136, Gm7536, Gm8355, Gm9385,
Gm9794, Gnl3, Got2, Gpd2, Gstm3, Gstm6, Gtpbp3, Haus4, Hddc2, Hdgf, Hells, Hgh1, Hprt1, Hsd17b11, Iars2, Ide, Igbp1, Ing2, Isl1, Isyna1, Itgb5, Kars1, Klf13, Kxd1, L3hypdh,
Lama3, Lamc2, Ldhd, Mapkapk3, Mat2b, Mcts1, Mnat1, Mocos, Mrpl13, Mrpl24, Mrpl34, Msn, Mtg1, Naa16, Naa20, Naf1, Ndufab1, Ndufaf3, Ndufaf6, Nit2, Noazfp, Myc, Nol8, Nop10, Nphs1,
Npm3, Nudt1, Ogdhl, Oxct1, Park7, Patl2, Pbdc1, Pde1b, Phlda2, Pid1, Pir, Pkhd1l1, Pla2g10, Plek2, Plin3, Plp2, Pltp, Pmepa1, Polr2k, Ppargc1b, Ppcdc, Ppid, Prdx1, Prmt3, Prmt7,
Prrg4, Prss36, Prss41, Psma1, Psrc1, Ptgr1, Pttg1, Rad1, Radil, Rangrf, Rpa3, Rpl12, Rpl14-ps1, Rpl17, Rpl21, Rpl22, Rpl22l1, Rpl23, Rpl23a, Rpl26, Rpl27-ps3, Rpl3, Rpl31, Rpl34, Rpl34-ps1,
Rpl35a, Rpl35rt, Rpl36, Rpl36a, Rpl37rt, Rpl38, Rpl39, Rpl39-ps1, Rpl4, Rpl7, Rpl9, Rplp1, Rps12, Rps12-ps3, Rps13, Rps15, Rps17, Rps19, Rps21, Rps23, Rps23-ps1, Rps24, Rps26, Rps26-ps1, Rps27,
Rps27a, Rps27l, Rps3, Rps3a1, Rps3a3, Rps4x, Rps6, Rps7-ps3, Rpsa, Rragd, Rtn4ip1, Rtraf, Rtraf-ps, Slc20a1, Slc7a11, Smagp, Snrpd1, Spats2l, Ssbp1, Ssc4d, Stx3, Syce2, Tafa4, Tagln2, Tasp1,
Tc2n, Me1, Timm9, Tmem38a, Tomm20, Tpd52l1, Trmt10c, Trmt5, Trnt1, Trp73, Tspan17, Txn1, Uba3, Ubr7, Uimc1, Uqcrc2, Utp14a, Vbp1, Wwc1, Ydjc, Ywhah, Zbtb8a, Zfas1, Zfp473, Zfp52

Down-regulated or lower (250):
1700025G04Rik Abl1 Ackr3 Adamts20 Adamts7 Add3 Adgrf5 Aldh3a2 Ammecr1l Amotl1 Ap3m2 Appbp2 Arb2a Por Arhgef11 Arhgef12 Arhgef26 Ash1l Atp11a Atp7a B3glct Brd9 C1s1 Camsap2 Cant1
Capn15 Capn6 Caskin2 Cbx2 Ccdc88b Cdc42bpa Cdc42se2 Cenpb Chp1 Chrna4 Chst10 Chsy1 Clip4 Clspn Clstn1 Cpne1 Creb3l2 Crispld2 Crtac1 Ctif Dag1 Dazl Dcaf7 Dcbld2 Ddx17
Dennd5a Dgcr2 Disp1 Dnajc5 Dstyk Dvl3 Echdc1 Eif2ak4 Elmo2 Ephb1 Epm2aip1 Etv3 Faf2 Fam117a Fam117b Fam120c Fam167a Fam193a Fam20b Fbln2 Fbxl19 Fbxo10 Fgd6 Fhl1 Fitm2
Fkbp14 Galnt17 Gatc Glis2 Golga4 Gosr2 Gpatch2 Gpatch8 Gpr20 Gsk3b H1f0 Hey1 Hhat Hid1 Hipk2 Hipk3 Hnrnpr Hnrnpul1 Icmt Ier5l Igf2r Ikzf5 Il6st Itgb3 Itsn1
Jrk Kcnh1 Kctd1 Kctd15 Kif19a Kif5a Kirrel1 Kitl Klhl18 Ksr1 Letmd1 Lhx2 Lix1l Llgl1 Lmx1b Lonrf2 Lpcat1 Lrig1 Lrig3 Lrp12 Lrrc49 Lrrc58 Maml1 Man1a2 Map3k13
Mapkbp1 Marcksl1 Mast2 Mdga1 Mecp2 Med16 Mex3a Mex3b Mfn2 Midn Mllt1 Mpped2 N4bp2 Nab2 Nacc2 Nckap5l Ncoa2 Ncs1 Ncstn Neo1 Nfil3 Nfix Ngfr Nlgn2 Nphp4
Nsd2 Numa1 Nup62cl Olig3 Osbpl11 Pde4dip Phactr4 Phc2 Pkig Plekha8 Plk3 Pofut1 Pom121 Ppp1r37 Prag1 Ptger1 Ptges Ptpn4 Ptprz1 Pxn R3hcc1 Rab22a Rab3il1 Rabgap1 Raet1e
Rapgef2 Rcor2 Reck Reep1 Rffl Rgma Rgmb Rhox6 Ric8b Ror2 Sass6 Sbk1 Scap Scmh1 Sec22c Septin5 Serping1 Sfmbt1 Sgpp1 Skap2 Ski Slc27a3 Slc46a1 Slc4a2 Slco5a1
Slf2 Smad6 Sox13 Sox21 Spef1 Sppl2a Spsb1 Ssh2 Sstr2 Synrg Syt7 Taok2 Tbc1d20 Tbc1d2b Tcf3 Tctn1 Tead1 Tex11 Tgfbr1 Thsd4 Tle1 Tmem170b Tmem260 Tpcn1 Tram2
Trim62 Ttpal Tubb3 Uaca Ube3b Uhmk1 Unc119b Urgcp Vgll4 Vps37b Vps37c Vps53 Wbp1l Wnt3a Xylt2 Zc3hav1l Zeb1 Zfand3 Zfp12 Zfp46 Zfp516 Zfp865 Zfta Zfyve9 Zmiz1

Study: GSE75616
